Modules of co-essential genes from genome-wide CRISPR screens of cancer cell lines (Wainberg and others, 2021)
Organism: Homo sapiens

Module 840 (enriched for inactivation of MAPK activity): DUSP8, EVI5L, GPR78, MVP, OR4C46, TMEM8A
Module 841 (enriched for cation transport): ANO10, CCDC103, CUTA, DXO, TMEM220, TRPC6, VWA5A
Module 842 (enriched for establishment of mitotic spindle orientation): ACTR1A, DYNC1I2, DYNC1LI1, DYNC1LI2, DYNLRB1, GSG2, NDE1, PAFAH1B1, SGOL1, SPAG5, ZWINT
Module 843 (enriched for cell cycle arrest): DYNLL2, HOXB4, IGJ, NAIP, PKD2, PLK2, SLC38A9
Module 844 (enriched for response to bacterium): ABCB6, ALS2, CHPF, CRYGB, CXCR2, DLX2, DYTN, FAM134A, GPBAR1, MARCH4, MOGAT1, MREG, PECR, PNKD, RFTN2, SLC11A1, TMBIM1, TMEM169, TRAK2, VIL1, WNT10A
Module 845 (enriched for cyclin-dependent protein kinase holoenzyme complex): CCND1, CCNE1, CCNF, CDK2, CKS1B, CSRP2BP, E2F1, E2F3, LIN37, RBL1, RBL2, SKP2, TADA2A, TFDP1, YEATS2, ZZZ3
Module 846 (enriched for ubiquitin conjugating enzyme binding): ARIH2, CMAS, CUL5, DCUN1D3, DCUN1D5, PDCD10, PTEN, RNF7, SENP8, SLC35A1, SMARCAL1, UBE2F, UBE2R2
Module 847 (enriched for proteasome core complex): COPZ1, E4F1, FBXO7, PSMB5, PSMB6, PSMB7, THAP1
Module 848 (enriched for protein phosphatase regulator activity): BRAF, CYB5R4, LCMT1, MAPK1, PPME1, PPP2R1A, PPP2R2A, PPP2R4, PPP4C, PPP4R2, PPP6C, PPP6R3, SMEK1, SMEK2, TIPRL
Module 849 (enriched for transcription factor TFIID complex): EBPL, GTF2H5, IL31, OLIG3, RAET1E, SASH1, SLC35D3, SUMF1, TBPL1
Module 850 (enriched for regulation of tumor necrosis factor-mediated signaling pathway): ECI2, GAPVD1, MAK, PXDC1, RIPK1, SPHK1, SYCP2L, TUBB2A
Module 851 (enriched for positive regulation of excitatory postsynaptic potential): ECT2L, HTRA3, RBM19, RIMS2, SPACA7, THEMIS
Module 852 (enriched for negative regulation of translation): CAPRIN1, CNOT1, EDF1, EIF4E2, GIGYF2, RPRD1B, RPRD2
Module 853: ATP6AP1L, CDC26, CTTNBP2, EDIL3, FAM169A, GPR98, HAPLN1, SLC30A5, SVIL
Module 854 (enriched for branching involved in blood vessel morphogenesis): ARHGAP10, CASP3, CBR4, CLDN24, EDNRA, ETFDH, FAM160A1, HHIP, KLHL2, MAP9, MGAT4D, MMAA, NPY1R, OTUD4, RNF150, SFRP2, SLC25A31, TLR2, UCP1
Module 855 (enriched for intra-Golgi vesicle-mediated transport): AMTN, EEF1B2, GBF1, GOSR2, NSF, TUBGCP2
Module 856 (enriched for ribonucleoprotein complex binding): EEFSEC, GPX4, PRDX6, PSTK, SCD, SECISBP2, SEPHS2, SEPSECS, TXNRD1
Module 857: BBS12, C5orf52, CNTNAP5, EFCAB9, HTR4, IL13, NEURL1B, PCDHAC2
Module 858: B3GNTL1, EFCC1, LYL1, RAVER1, RGS14, ZMAT3
Module 859 (enriched for gene silencing by RNA): CNOT1, CNOT10, CNOT11, CNOT4, EDRF1, EFR3B, GGNBP2, IDH3B, KBTBD11
Module 860 (enriched for regulation of transcription from RNA polymerase II promoter in response to hypoxia): ARNT, CUL2, EGLN1, EGLN2, HIF1A, HIF1AN, TCEB1, TCEB2, UXS1, VHL
Module 861 (enriched for ATP-dependent chromatin remodeling): ACTL6A, EHBP1, GATA2, GNAO1, GSE1, HAND2, HDAC2, INSM2, ISL1, LDB1, PHOX2B, STX12, TFAP2B
Module 862 (enriched for cortical actin cytoskeleton organization): CHGA, EFHD1, EHD2, GMEB2, ZNF841
Module 863 (enriched for negative regulation of G0 to G1 transition): EHMT1, EHMT2, KDM3B, MAU2, MAX, NIPBL, PAXIP1, PRR12, STAG1, WIZ, ZBTB2, ZMYND8, ZNF644
Module 864: ACACB, ACADS, ALDH1L2, ANKRD13A, ANO4, CCDC38, CCDC63, CHST11, CKAP4, DAO, EID3, FAM109A, FAM71C, FBXW8, GXYLT1, MPHOSPH9, OAS1, OASL, RFX4, RITA1, RPH3A, SH2B3, TMEM116, TMEM119, UBE3B, WSCD2
Module 865 (enriched for amino acid transport): ASNS, ATF4, EIF1, EIF2AK4, GCN1L1, PDAP1, PPP1R15B, RNF25, SLC3A2, SLC7A1, SLC7A5, TRPM7
Module 866 (enriched for maturation of SSU-rRNA from tricistronic rRNA transcript (SSU-rRNA, 5.8S rRNA, LSU-rRNA)): ABCF1, ABT1, BYSL, DHX16, EIF1AD, EXOC2, MAP3K7, MRPS18B, NOL7, NUP153, PAK1IP1, PFDN6, PPP1R10, PPP1R11, PRPF4B, PSMG4, RIOK1, RPP40, SNRNP48, TUBB4B, WDR46
Module 867 (enriched for translation initiation factor activity): EIF3A, EIF3D, EIF3E, EIF3F, EIF3G, EIF3H, EIF3I, EIF3M, GNB2L1, RPL27A, RPL30, RPS20
Module 868 (enriched for proteasome core complex): ABCE1, CCT3, CHEK1, COPB2, CSE1L, EIF2S1, EIF3CL, EIF4A3, ETF1, FAM25G, HNRNPK, ISY1, NARS, NBEAL1, NEDD8, NHP2L1, NUDT21, NUTF2, PHF5A, POLE, POLR2E, POLR3A, PSMA1, PSMA2, PSMA3, PSMA4, PSMA5, PSMA6, PSMB3, PSMC1, PSMD14, PSMD7, RPL17, SARS, SF1, SF3A1, SMU1, SNRNP200, SNRPD1, SNRPF, SNRPG, SRP54, U2AF1, VCP, XAB2, YARS
Module 869 (enriched for gene silencing by RNA): CNOT1, CNOT10, CNOT11, CNOT4, EIF3K, EIF3L, EIF4E2, GGNBP2, GIGYF2, GPBP1, RQCD1
Module 870 (enriched for RNA catabolic process): EIF4A2, FAM84A, GPR148, LRCH3, RNASEH1
Module 871 (enriched for proteasome core complex): ANKRD20A2, CHCHD1, CHEK1, CNIH4, EIF2S1, ETF1, FAM25G, HAMP, HNRNPK, JAZF1, NBEAL1, NHP2L1, NUTF2, PHF5A, PSMA1, PSMA6, RPL17, RPL37, SMU1, SNRPD1, ST20, TBC1D3C, TSPYL5, UQCRH
Module 872: ADAT2, ADAT3, CDIPT, DHPS, DNAJC24, DNLZ, DOHH, DOLK, DPH1, DPH2, DPH5, DPH6, EIF5A, FDXR, GNB1L, MRE11A, N6AMT1, RTCB, TPI1, TRMT61A, TTC4
Module 873 (enriched for establishment of mitotic spindle orientation): AURKB, COPS3, COX10, DHX33, ELAC2, GEMIN4, MED11, MED31, MED9, METTL16, MIS12, MYBBP1A, NDE1, NUP88, PAFAH1B1, PELP1, PRPF8, RPA1, RPAIN, TRAPPC1, TSR1, WDR18
Module 874 (enriched for regulation of canonical Wnt signaling pathway): CXXC5, ELAVL4, IFT20, IGF2BP1, IGIP, ZBTB8OS
Module 875 (enriched for tRNA processing): AASDHPPT, ADAT2, ADAT3, CDIPT, DCPS, DNLZ, DOHH, DOLK, DPH1, DPH2, DPH5, DPH6, FDXR, METTL1, MRE11A, N6AMT1, RTCB, SSB, TPI1, TRMT61A, WDR4
Module 876 (enriched for energy homeostasis): ARAP1, BACH1, ELMOD2, GRM3, MLXIPL, NR4A3
Module 877 (enriched for condensed nuclear chromosome): ELOVL5, FANCF, ITPKB, KIFAP3, MAPK8
Module 878: AGR2, ELTD1, RTP1, SPNS2, UNC5C, ZNF563
Module 879 (enriched for cellular response to copper ion): EML3, MUC7, NCF2, PARP8, SNCA
